MRPL16
Homo sapiens, Harmonizome dataset LINCS L1000 CMAP CRISPR Knockout Consensus Signatures

mitochondrial ribosomal protein L16. Mammalian mitochondrial ribosomal proteins are encoded by nuclear genes and help in protein synthesis within the mitochondrion. Mitochondrial ribosomes (mitoribosomes) consist of a small 28S subunit and a large 39S subunit. They have an estimated 75% protein to rRNA composition compared to prokaryotic ribosomes, where this ratio is reversed. Another difference between mammalian mitoribosomes and prokaryotic ribosomes is that the latter contain a 5S rRNA. Among different species, the proteins comprising the mitoribosome differ greatly in sequence, and sometimes in biochemical properties, which prevents easy recognition by sequence homology. This gene encodes a 39S subunit protein. [provided by RefSeq, Jul 2008] (NCBI Entrez Gene Database, 54948)

Link: https://ncbi.nlm.nih.gov/gene/54948
Set type: gene perturbation
Association: gene-gene associations by differential expression of gene A following perturbation of gene B
Measurement: gene expression by L1000 assay

Increased expression (248):
SSBP2, LGR5, NUSAP1, F13A1, AKAP8, BEX1, TXLNA, ANP32E, IL13RA2, DACH1, PDGFRA, AKR7A2, STK26, HS2ST1, HMGB2, PCP4, INPP5A, CPB1, KANK2, GRIA2, MAP7, ACSL5, TYMS, SNX7, HEPH,
PPA2, FAM3C, LUC7L3, MAGEA3, INSIG1, GNG11, PIK3R1, PTK2, NTS, GOLGA8A, CD69, TMSB15A, NMU, TARDBP, SYPL1, GATM, CDCA4, DEFA5, CHIC2, SPRY2, OLFM4, SAP30, PDE10A, SOCS5, PAFAH1B1,
FASN, PRKACB, SMCHD1, LAPTM4B, RAD21, RNASE1, PRUNE2, MYB, GNA11, PLTP, DLK1, CLU, SCG5, NPM3, ARGLU1, RESF1, SUB1, CHN1, HDAC4, SPINK1, DCLK1, PMP22, TPSAB1, ATP8A1, PRKAR1A,
SLC26A2, MRPL12, BTBD3, HNRNPR, REG3A, ENPP2, COL14A1, THAP12, BMI1, LGR4, ADAMTS3, LRBA, RSBN1, PTP4A2, FAM117A, DUT, TMEM106B, CDKN1B, NAP1L3, HNRNPH2, NID1, DDAH1, CCL19, NPY, MGAT2,
TCF12, SUCLG2, LBR, SPRY1, ALDH1A2, DEFA6, G0S2, SNAP25, RIMS3, SQLE, UBE2S, CROCCP2, TOP2B, TRMT5, TBC1D16, KRAS, GATA2, PSD3, STAG2, EIF4G1, AZF1, LYST, IL7, RPA1, PLS3,
DCK, SDC3, CD209, MAOA, TCFL5, TBX3, PRKDC, SUZ12, MANSC1, RCAN2, CCNF, FBXO5, PAX5, PLEKHF2, HLTF, ACSL1, AGPAT5, CDK1, GPR37, C2CD5, HP, AGAP1, NR1D2, SKP2, HDAC1,
PRC1, EPS15, MCUB, CDC42EP3, CCL4, CPA3, GARS1, MMP1, NR2F1, CDC7, SMC4, ARHGEF12, ID4, MAD2L1, ARB2A, IARS2, TSPAN12, KCNJ2, TBL1X, EGR3, MYO5C, P4HB, SUN1, CYFIP2, PLCB1,
TOP2A, DPY19L1, VPS13C, PLAGL1, APLP2, COL6A2, CLEC2B, FNDC3A, PLPP3, ZEB2, VCAM1, ARHGAP29, MCM3, HNRNPA3, EFR3A, SYNE1, EML3, VIM, CNN3, AGT, RAPSN, GUCY1B1, SERPINI1, UBL3, FSD1,
PAXIP1, CHN2, ACADM, MAML1, SGMS1, VPS13B, TMX1, GYG2, REV3L, SCD, ZMYM4, ARMCX5, BCLAF1, FIP1L1, NCAM1, PELI2, ITPR3, ADGRA3, PSIP1, MMRN1, SNRNP70, DPY19L2P2, EZH2, APOB, DCP2,
RRM2, PRDX2, NFASC, E2F8, DBF4, CHI3L1, ING3, NPC1, DEPTOR, SLC25A1, ELF2, ADGRL2, SCGB1D2, RACGAP1, TSPAN5, ZNF302, TLE4, CDKN2C, ISL1, BLTP1, SLC37A4, HHEX, NETO2

Decreased expression (250):
GPRC5A, IFI27, ISG15, POLDIP2, TNFSF10, IFIT1, CA2, MX1, CRYAB, MAL, CAPG, HTRA1, H2BC5, ATF3, FN1, PRPF4, LGALS3BP, AREG, AQP3, RGCC, NUDT9, VAMP8, NEDD9, RAB11FIP1, IFIT3,
C3, CYP4B1, TNIP1, CYP1A1, MVP, MSMB, TSPAN1, IFI6, ATP6V1D, PHLDA1, SP110, MALL, KYNU, CD55, ANXA1, CDKN1A, PMAIP1, ABCG2, TNNC1, TRIM16, KRT18, MRPL18, CDH1, NFATC3, KRT17,
TIMM22, HMOX1, PHLDA2, CLTB, KLF4, IL32, CAMK2N1, H2AC6, SCNN1A, MBOAT7, ALDH3B1, MUC4, IKBKE, SERPINB5, UBE2L6, BID, OAS1, PAPSS2, PYCARD, SLPI, ZMAT3, SLC31A2, TP53I3, MYBPC1, SCGB1A1,
COG7, ANXA2P2, KRT13, HSPA1A, OAS2, NEU1, SLC4A1, CLCA4, OPHN1, ANXA3, CSTA, RHCG, NVL, MT1M, RRAD, HSPH1, NCF2, TFF1, RGS10, MUC5B, KLK11, CD74, FGFBP1, TICAM1, MT1E,
CLIC3, EIF5, MT1G, NPEPL1, TNFRSF12A, THBD, PALLD, INHBA, FIS1, SGK1, KRT5, ELL2, MT1X, CD9, MIR22HG, IFI44, PTPRK, KRT14, BLVRB, SCEL, SIK1, RSAD2, SPRR3, TRIM29, BPIFA1,
JPT1, IL1RN, KRT6A, KLK10, CTSS, C1orf54, MX2, GM2A, MT1H, KLF6, IFI44L, RBM34, PLIN3, RND3, SLC1A1, RFTN1, SAT1, RRAGA, THBS2, RHOD, MAFB, ISG20, ADM, CORO1C, LITAF,
MYOF, ABLIM1, SIRPA, UBFD1, UPK1B, MCL1, CAST, POSTN, CD86, TBC1D9, RNASET2, MYH10, COMMD9, CTSD, ZYX, MUC5AC, LGALS13, CNIH4, NANS, FHL2, TFRC, XPO7, NAGK, ATP6V1G1, CES1,
CLDN8, SLC2A1, OXTR, DSP, MT1HL1, FXYD3, PRNP, HBD, SCD5, WARS1, LCP1, KLK13, H1-2, PSMB8, LST1, GLOD4, AHSP, VDAC2, OASL, IFITM1, SPOCK2, MT2A, RBM47, BCAS1, HSBP1,
EMC3, LAT2, PI3, ATP6V0B, MT1F, ATOX1, TAP1, LYRM4, BIRC3, STOM, STX12, TMBIM1, AHNAK, AKR1C2, CA4, TAF10, HSPA6, L1CAM, APOD, CNN2, PTHLH, DKK1, TUBB2A, PLAAT4, ACP5,
NOLC1, MME, LSP1, LAMP3, TMEM140, CD177, TRIM22, ATP6V1F, PMEPA1, PSCA, CIAO2B, CSRP1, RAB8B, CCN2, KRT81, MGLL, IER5, SIGLEC15, FTH1, DSTN, OPTN, CCK, RSL1D1, ETHE1, INHBB
